Silenced gene: BRI3BP
Species: Homo sapiens
Database: CM4AI KOLF21J CRISPRi Gene Perturbation Atlas, Harmonizome

Up-regulated genes (197):
A3GALT2, ABHD1, ADAM11, ADAM2, ADAMTSL5, ADGRD1, ADGRG1, ADPRH, AHNAK, ALDH3B1, ALX1, AMN, AMPD3, ANKRD55, ARHGAP40, ASF1A, BMP3, C10orf67, C1orf87, C1QTNF9, C4orf51, CA6, CABP4, CAPN15, CAPN9,
CATSPERT, CBLN3, CBX8, CCDC166, CCDC183, CD160, CD22, CD53, CD6, CEBPA, CFAP65, CHTF8, CLEC20A, CLEC4G, COL17A1, COXFA4L2, CPA2, CRBN, CRX, CRYBA1, CSTL1, CTSE, DCAF4L1, DCDC2B, DGKH,
DLK1, DNAJC19, DPPA3, DUSP10, DYDC1, FAM43B, FDXACB1, FHOD1, FOXG1, FOXQ1, GALP, GGACT, GOLGA6L4, GOLGA8R, GPAT2, GPR52, GPRASP3, GRP, GSTM5, GZMM, H2BW2, H4C12, HBE1, HCRT, HSPB6,
IMPG2, INHBC, ITK, JCHAIN, KCNJ9, KRT3, KXD1, LANCL3, LCP1, LDHC, LGR5, LHX2, LOC124909439, LOX, LRRC61, LY6G5C, MAPK8IP3, MCHR1, MEI1, MINDY4B, MRLN, MS4A4A, MS4A5, MYCT1, MYF5,
MYH3, MYH7B, MYO18B, MYOM2, NDUFA1, NDUFA5, NFAM1, NIPAL4, NKPD1, NPIPB8, OAS3, OCM, OR2AJ1, OR2F1, OR4D1, PCDHA3, PCDHGC4, PECAM1, PF4V1, PGAM4, PGLYRP1, PIH1D2, PLA2G2A, PLCZ1, PMCH,
PNPLA1, POU4F1, PREX2, PRR22, PTGDR, PTGS1, PTPRH, RAB27B, RBM24, RND1, ROPN1, SAMD5, SAXO3, SERPINI2, SERTM2, SFRP5, SHCBP1L, SKOR2, SLC11A1, SLC22A16, SLC22A9, SLC25A23, SLC31A2, SLC37A2, SLC39A5,
SLC47A2, SLC4A1, SLC7A6, SLITRK6, SMPD3, SOST, SPATS1, SPEGNB, SPINK1, SPON2, SPRTN, STMN4, STOML1, TBC1D3I, THRSP, TIGIT, TIMELESS, TINCR, TM4SF1, TMC8, TMEM229A, TMEM255A, TMEM86A, TMEM88, TNC,
TNF, TNFRSF6B, TOPAZ1, TPPP3, TTC9B, TUBA8, UBQLNL, UCN, UHRF1, VCX3A, VNN2, VRK2, WDR73, WFDC6, WNT2, ZFR2, ZNF396, ZNF428, ZNF467, ZNF564, ZNF835, ZPBP
